# WH-4025

Organism: Homo sapiens
Source: Enrichr library LINCS L1000 Chem Pert Consensus Sigs
Set type: genes differentially expressed after treatment with a drug or compound
Resource: https://maayanlab.cloud/sigcom-lincs/#/Download

Up-regulated or higher (246):
ABAT, ABHD10, ABHD2, ADIRF, AGR2, AGTR1, AKAP12, ALDH6A1, ALDH9A1, ALOX15B, ALOX5, APOD, AQP3, ARHGAP6, ARHGEF3, ARL6IP5, ASPN, ATIC, ATP5MC2, B4GAT1, BBX, BCHE, BSCL2, C1R, C1S,
C2, C3, C7, CASP10, CBR3, CCL18, CCNB2, CD163, CEACAM5, CEACAM6, CFB, CFH, CHRDL1, CLEC11A, CNIH1, COL4A5, COMT, COQ8A, CORO1B, CPE, CPVL, CSGALNACT1, CST3, CTSC, CTSH,
CXCL12, CXCL5, CYP1B1, DCN, DCXR, DDIT4, DHCR24, DHTKD1, DNAJC12, ELF1, EMC7, ENTPD1, EPHX1, ERGIC3, ERP29, ESR1, F13A1, FDX1, FGF13, FKBP5, FOXO4, FRZB, FTO, FXYD3, GALNT12,
GAS1, GDF15, GMFG, GNA14, GPI, GPRC5C, GREB1, GRIA2, GUCY1A1, HAT1, HLA-DMB, HMG20B, HOXC6, HPGD, HS2ST1, HSD17B11, IDH1, IL27RA, IMP3, IQGAP2, IRAK3, IRS2, ISG15, ITM2A, ITM2C,
JADE2, KCNS3, KDELR3, LEF1, LIPT1, LMO4, LONP2, LPAR6, LPGAT1, LRP5, LSM2, LTBP3, LTF, LUM, LXN, LY6E, LY96, MAGEA3, MAGEA6, MAGED2, MAIP1, MAN1C1, MAOA, MBOAT7, MGP,
MGST2, MINDY1, MKNK2, MLPH, MOCOS, MRPL34, MRTFB, MS4A4A, MSLN, MT1E, MT1F, MT1X, MZT2A, NAAA, NDN, NDRG2, NME3, NME4, NMI, NNMT, NPY1R, NQO1, NR2F2, NR2F6, NTRK2,
NTS, NUCB2, OAS1, OSBPL8, PARP2, PATZ1, PBX1, PCK2, PCP4, PDE10A, PDE1A, PDGFRA, PDGFRL, PDK4, PDZK1IP1, PEX11A, PGM1, PHGDH, PIK3C2B, PIP, PLCB1, PLEKHB1, PLN, PLSCR4, PPP3CA,
PRKACB, PRKCB, PRUNE2, PSAT1, PSD3, QPRT, RAB29, RAP1GAP, RARRES1, RBM34, RFX5, RNASET2, RNF144A, S100A8, S100P, SALL2, SCD, SCN3A, SCNN1A, SCPEP1, SCUBE2, SEPHS1, SERINC5, SERPINA1, SFRP1,
SFRP4, SH3BGRL, SH3YL1, SIDT2, SLC1A1, SLC25A12, SLC27A2, SLC2A10, SLC30A1, SLC44A4, SLC67A1, SORBS2, SPR, SREBF1, SRGN, STAR, STEAP1, SULT1A1, TCIM, TCN1, TENT5A, TESC, TFF1, TFF3, TFPI,
THAP11, TLK1, TMED3, TMEM100, TMEM135, TMT1A, TNFSF10, TNFSF13, TRIM14, TRIM38, TRIM8, TSC22D3, TST, TXNDC15, USP13, UST, VAV3, WASHC4, WWOX, XPOT, ZNF652

Down-regulated or lower (247):
ACOT9, ACSL4, ACTB, ADGRL2, ADM, AHNAK2, AK4, AKR1B10, ALB, ALDH1A3, AMIGO2, AMOTL2, ANXA1, AREG, ATF3, ATP10D, AUTS2, BACH1, BMP2, BPGM, BTG3, CADM1, CAP2, CASP3, CAV1,
CAV2, CCND1, CD36, CD8A, CDA, CHFR, CKB, CLTB, CNN3, COMP, CRCT1, CRIM1, CSRP2, CST6, CST7, CTNNAL1, CYTH1, DEPP1, DKK1, DLC1, DNAJC6, DSP, DUSP14, DUSP2, DUSP5,
DUSP6, EDN1, EFEMP1, EFHD1, EFNB2, EGFR, EGR3, EIF1AY, EIF5, ELN, EMP1, ENAH, EPHA2, EPHB2, EREG, ETS1, EXOC1, EZR, F2RL1, F3, FABP5, FBN2, FGFBP1, FGFR3, FHL2,
FLG, FOSB, FOSL1, FOXD1, FOXF2, FRS2, FST, FSTL1, FSTL3, G0S2, GADD45A, GADD45B, GAL, GBP1, GEM, GJA1, GLS, GPR87, GPRC5A, HBEGF, HSPA2, IDO1, IER2, IER3, IER5,
IFNAR1, IFRD1, IGF2BP2, IL18, INA, INHBA, INHBB, JUN, JUNB, KANK1, KCTD9, KIF1A, KLF10, KLF6, KLF7, KLK10, KLK5, KLK6, KRT1, KRT14, KRT16, KRT17, KRT23, KRT34, KRT5,
KRT6A, KRT6B, KTN1, LAMB3, LBH, LIF, LIMA1, LIPG, LRRC15, LRRC32, MAB21L1, MACF1, MAFF, MAP1B, MBP, MET, MGLL, MICAL2, MMP10, MYBL1, MYC, MYH9, MYO1E, MYOF, NAV2,
NPC1, NRG1, NSG1, ODC1, OXSR1, PAWR, PDGFD, PDLIM1, PEA15, PEG10, PFKFB3, PFN2, PI3, PIM1, PKP1, PLAU, PLAUR, PLS3, POPDC3, PPP1R15A, PRSS23, PRSS3, PSG5, PSTPIP2, PTGS2,
PTHLH, PTPN12, PTX3, PUM3, PUS7, PXDC1, RALA, RAPGEF2, RBM3, RBP4, RCAN1, RGS20, RIOK3, RIPK4, RP2, RPS4Y1, RSU1, S100A10, S100A2, SDC4, SEMA3C, SENP6, SERPINB2, SERPINB5, SERPINE1,
SH3GLB2, SHOX2, SIRT3, SLC2A1, SMAD3, SMAD7, SMURF1, SMYD2, SNX7, SOWAHC, SOX9, SPAG9, SPRR1B, SPRY2, SRC, SST, STC2, STK17A, STK38L, STMN2, STX1A, SUPV3L1, TAGLN2, TCP11L1, TENT4A,
TFPI2, TGFBI, THBS1, TM4SF1, TNFRSF12A, TPM1, TSC22D2, TUBA4A, TUBB2A, TUBB2B, TUBB3, TUBB4B, TUFT1, UAP1, UBA6, UCHL1, UPP1, VCL, WDR1, YWHAH, ZFP36, ZSCAN18
